Set: Panin Exposed Tobacco Carcinogen GSE119517 1
Species: Mus musculus
Database: Enrichr library RNAseq Automatic GEO Signatures Mouse
Study: GSE119517
Set type: genes differentially expressed between conditions of a GEO RNA-seq study

Up-regulated or higher (250):
Gm9027, Rhobtb3, F2r, Ncs1, Mfsd11, Fnbp1, Ctsl, Cdk6, Dab2, Trim26, Pitrm1, Runx1, Sgk1, Ly75, Kdr, Gcnt2, Anxa5, Hilpda, Amotl2, Rabl2, Pdha1, Atp11c, Igf1r, Crim1, Dst,
Litaf, Ankrd12, Atg2b, Gm14137, Wiz, Lrrk1, Tom1, Zbtb40, Fhl2, Ar, Tln1, Tmem131, Pakap, D630045J12Rik, Cyld, Mettl4, Dph6, Myof, Selp, Osbpl11, Ap1s2, Enc1, Ptpn2, Pea15a, Qki,
Tmem150a, Tjp1, Thada, Dync1h1, Lrrc8c, Tnfaip3, Akap12, Nuak1, Man2a1, Ccbe1, Man1a, Cttnbp2nl, Col4a2, Arhgap22, Fam13b, Cxcl10, Dars1, Cep170, Lect2, Myo10, Rpia, Slc39a6, Plin2, Mthfd1l, Nup188,
Flcn, Basp1, Map3k6, Bcl2l1, Mafg, F11r, Dok1, Flna, Map4k4, Dmxl2, Arid5a, Slc7a1, Slc7a5, Atf3, Msn, Mb21d2, Tuba1a, Timp3, Nabp1, Inhba, Phgdh, Mmp13, Chtf8, Mcc, Sec24d,
Errfi1, Daam1, Tacc2, Il6st, Ptprk, Myl12a, Sim2, Gab2, Fam234b, Cyth2, Stambpl1, Zfand2a, Ccn1, Resf1, Slc25a37, Cblb, Bdnf, Ing3, Unc5b, Ubn1, Cldn12, Myh9, Arhgap29, Mcl1, Psmd8,
Cdc42ep3, Usp27x, Soat1, Ddah1, Ier3, Kdelr2, Psat1, Frmd4a, Prnp, Tnfrsf23, Pum1, Myadm, Prkx, Crebbp, Dusp10, Zyx, Arhgap31, Gm15459, Nfkb2, Smtn, Cdh2, Ccdc88a, Dlg1, Sinhcaf, Tmem171,
Metrnl, Zzz3, Zfp57, Rapgef2, Slc3a2, AI314180, Col4a1, Sirt2, Galnt3, Fktn, Arhgef40, Atp6ap2, Ext1, Npc1, Pcdh7, Efna5, Upp1, Slc25a25, Hdac7, Igfbp3, Cep126, Ccl20, Plscr2, Polb, Klf6,
Jag1, Hspbap1, Nfxl1, Unc13b, Banp, Pmepa1, Ppp4r2, Apcdd1, Lpp, Xpot, Actg1, Pcbp2, Plat, Pvr, Plk3, Upk1b, Tmem123, Spcs3, Tpr, Eif3c, Gm9892, Prkdc, Dusp11, Otud1, Uap1l1,
Bhlhe41, Or2y7, Rbms1, Tead1, Tsc22d2, Schip1, Rusc2, Rnd1, S1pr2, Tle1, Zfp622, Sorbs2, Rnf19b, Atp6v0a1, Cdkl5, Itga2, Cnn2, Ascc3, Septin11, Fat1, Rasa1, Pals2, Spart, Rnf213, Mt1,
Cd63, Thbs1, Ilk, Tmcc3, Dock8, Ptpn23, Eif1, Flt4, Lrch3, Gja1, Hbegf, Il34, Dlgap4, St3gal2, Hmox1, Rbm18, Serpinb6b, Sptan1, Pim3, Il17ra, Lrpprc, Zfhx3, Zfp638, Adamtsl5, Cndp2

Down-regulated or lower (250):
Abca2, Abcb6, Abcd3, Acox1, Adam15, Akr1c19, Aldh1a7, Ambp, Ank1, Anks4b, Ano9, Aqp1, Arhgap32, Arpin, Arrb1, Arrdc3, Atp2b1, Atp5f1e, Atp5mj, Atp5mk, C1qtnf12, Calm3, Card10, Casp7, Cbr3,
Ccdc141, Ccdc148, Ccdc34, Ccnb2, Cd276, Cdc42bpg, Cdc42ep2, Cdk2ap2, Cdkn2d, Cenpb, Cerk, Ces2b, Ces2e, Ces2g, Cfh, Chd9, Cib1, Cibar1, Cilk1, Cox7b, Coxfa4, Cpt1a, Cpt1c, Cst3, Cyb5a,
Cyb5b, Cyp2c65, Cyp2s1, Cysrt1, Ddc, Ddit4l, Dennd5b, Dgat2, Dio1, Dmbt1, Dmkn, Dnajb4, Dnmt3a, Ecm1, Eda2r, Efnb1, Eif2ak2, Elf3, Entpd5, Ephx2, Eps8l3, Erln, Ern2, Esco2, Evpl,
Fabp2, Fam149a, Fam20a, Fam53b, Ffar4, Fgf1, Fkbp10, Fkbp5, Frat2, Frmd8, Gal3st1, Gas2, Gclc, Gde1, Gid8, Gigyf1, Gjb1, Gm42674, Gpd1, Gpd1l, Gsta4, Gstm2, Gstt3, H3f3b, Hao1,
Hexim1, Hkdc1, Hmgn1, Hr, Hsd17b14, Ifit3, Igfbp5, Igsf1, Il4ra, Inava, Iqgap2, Ivl, Kbtbd11, Kcnq1, Kctd2, Rbp2, Kirrel3, Kitl, Klf4, Krt12, Krt13, Krt19, Krt20, Ksr1, Ldha,
Lgals3bp, Lgr4, Lima1, Lipa, Lpar1, Magi3, Map3k13, Map4k2, Mapre2, Marveld1, Mastl, Mcpt1, Mcpt2, Mcpt4, Mdga1, Megf9, Metrn, Mgat4a, Mgst3, Mief2, Miga1, Mink1, Mlec, Mmp28, Mroh2a,
Mrpl50, Ms4a8a, mt-Cytb, mt-Nd1, mt-Nd4, mt-Nd4l, Mxd3, Napsa, Neurl1b, Nfic, Ninj1, Ociad2, Ocln, Osbpl2, Otop3, Papss2, Paqr8, Pask, Pcolce, Pde3b, Pde4d, Peli2, Per2, Pias3, Pik3c2b,
Pimreg, Pitpnm3, Plekha6, Plekha7, Plekhg6, Plet1, Pllp, Pls1, Ppdpf, Prex1, Prkaca, Prr15l, Pten, Ptprh, Ptprj, Ptprn, Pttg1, Ranbp3l, Rapgef5, Rbm47, Retsat, Rfk, Rps27l, Rxra, S100a4,
Scamp5, Sdc1, Sephs2, Sertad4, Sgsh, Sgsm2, Sgsm3, Skp1, Gda, Slc39a4, Slfn9, Smim30, Smpd3, Sod3, Spats2l, Spef1, Sptlc2, Sptssb, St3gal5, Sult1d1, Tcf7l2, Tef, Tff3, Tmc6, Tmem150c,
Tmigd1, Tmprss2, Tmt1b, Tnfrsf18, Tnfsf9, Tonsl, Tox3, Tpm2, Traf1, Tspan8, Tusc2, Uevld, Ugt1a6a, Ugt2b34, Ugt2b36, Ulbp1, Ung, Uqcr10, Vamp8, Vnn1, Wnk4, Wnt4, Zfand4, Zfp385a, Zfpm1
